# CPC006 NCIH1836 6H-quinacrine dihydrochloride dihydrate-10.0

Organism: Homo sapiens
Source: Enrichr library LINCS L1000 Chem Pert
Set type: genes differentially expressed after treatment with a drug or compound
Resource: https://clue.io/

Up-regulated or higher (122):
- MEAK7 (MTOR associated protein MEAK7)
- DGUOK (deoxyguanosine kinase)
- CD55 (CD55 molecule (Cromer blood group))
- CAST (calpastatin)
- IL2RB (interleukin 2 receptor subunit beta)
- BCAP29 (B cell receptor associated protein 29)
- HNRNPA3 (heterogeneous nuclear ribonucleoprotein A3)
- ULK2 (unc-51 like autophagy activating kinase 2)
- NPHS1 (NPHS1 adhesion molecule, nephrin)
- ATP9A (ATPase phospholipid transporting 9A)
- PRCP (prolylcarboxypeptidase)
- FGFR3 (fibroblast growth factor receptor 3)
- ATG12 (autophagy related 12)
- KLK2 (kallikrein related peptidase 2)
- IGFALS (insulin like growth factor binding protein acid labile subunit)
- RAMP2 (receptor activity modifying protein 2)
- GOLPH3 (golgi phosphoprotein 3)
- DICER1 (dicer 1, ribonuclease III)
- PANX1 (pannexin 1)
- MAP2K2 (mitogen-activated protein kinase kinase 2)
- JPT2 (Jupiter microtubule associated homolog 2)
- COPZ1 (coat protein complex I subunit zeta 1)
- ABHD6 (abhydrolase domain containing 6, acylglycerol lipase)
- ISL1 (ISL LIM homeobox 1)
- CMKLR1 (chemerin chemokine-like receptor 1)
- EI24 (EI24 autophagy associated transmembrane protein)
- ACAA2 (acetyl-CoA acyltransferase 2)
- NCR3 (natural cytotoxicity triggering receptor 3)
- COL16A1 (collagen type XVI alpha 1 chain)
- NPRL3 (NPR3 like, GATOR1 complex subunit)
- CPA1 (carboxypeptidase A1)
- AAMDC (adipogenesis associated Mth938 domain containing)
- MEIS3P1 (Meis homeobox 3 pseudogene 1)
- AFF1 (ALF transcription elongation factor 1)
- ADAMTS8 (ADAM metallopeptidase with thrombospondin type 1 motif 8)
- TSPAN3 (tetraspanin 3)
- IPO7 (importin 7)
- POU5F1P4 (POU class 5 homeobox 1 pseudogene 4)
- ERBIN (erbb2 interacting protein)
- ECEL1 (endothelin converting enzyme like 1)
- ARHGAP19 (Rho GTPase activating protein 19)
- MT1G (metallothionein 1G)
- NOS2 (nitric oxide synthase 2)
- LSM5 (LSM5 homolog, U6 small nuclear RNA and mRNA degradation associated)
- P2RY14 (purinergic receptor P2Y14)
- NPAS2 (neuronal PAS domain protein 2)
- NPHS2 (NPHS2 stomatin family member, podocin)
- CAPN10 (calpain 10)
- PPAN (peter pan homolog)
- HEMK1 (HemK methyltransferase 1, mitochondrial release factors N(5)-glutamine)
- CCND2 (cyclin D2)
- CNOT7 (CCR4-NOT transcription complex subunit 7)
- CSK (C-terminal Src kinase)
- CFAP68 (cilia and flagella associated protein 68)
- CCDC59 (coiled-coil domain containing 59)
- JUN (Jun proto-oncogene, AP-1 transcription factor subunit)
- TBC1D1 (TBC1 domain family member 1)
- CHD8 (chromodomain helicase DNA binding protein 8)
- BCAR3 (BCAR3 adaptor protein, NSP family member)
- CTSS (cathepsin S)
- CPNE6 (copine 6)
- GTF2E1 (general transcription factor IIE subunit 1)
- CYP2R1 (cytochrome P450 family 2 subfamily R member 1)
- GRIN2A (glutamate ionotropic receptor NMDA type subunit 2A)
- HAX1 (HCLS1 associated protein X-1)
- NBR1 (NBR1 autophagy cargo receptor)
- AGER (advanced glycosylation end-product specific receptor)
- ADAM17 (ADAM metallopeptidase domain 17)
- C6orf15 (chromosome 6 open reading frame 15)
- SHTN1 (shootin 1)
- GNRHR (gonadotropin releasing hormone receptor)
- PRPF18 (pre-mRNA processing factor 18)
- CPSF4 (cleavage and polyadenylation specific factor 4)
- ADD3 (adducin 3)
- PLCE1 (phospholipase C epsilon 1)
- DPT (dermatopontin)
- TRIM38 (tripartite motif containing 38)
- ATP6V0C (ATPase H+ transporting V0 subunit c)
- CPA2 (carboxypeptidase A2)
- HTR5A (5-hydroxytryptamine receptor 5A)
- ABCF2 (ATP binding cassette subfamily F member 2)
- EPHA3 (EPH receptor A3)
- CTSZ (cathepsin Z)
- CUL4B (cullin 4B)
- NABP1 (nucleic acid binding protein 1)
- NTRK2 (neurotrophic receptor tyrosine kinase 2)
- CFAP410 (cilia and flagella associated protein 410)
- KRIT1 (KRIT1 ankyrin repeat containing)
- ICAM2 (intercellular adhesion molecule 2)
- TAFAZZIN (tafazzin, phospholipid-lysophospholipid transacylase)
- ALPK1 (alpha kinase 1)
- ARIH1 (ariadne RBR E3 ubiquitin protein ligase 1)
- INF2 (inverted formin 2)
- IGFBP6 (insulin like growth factor binding protein 6)
- ATXN2L (ataxin 2 like)
- RETREG2 (reticulophagy regulator family member 2)
- RBCK1 (RANBP2-type and C3HC4-type zinc finger containing 1)
- DPYSL4 (dihydropyrimidinase like 4)
- DMWD (DM1 locus, WD repeat containing)
- DOCK6 (dedicator of cytokinesis 6)
- IGF1R (insulin like growth factor 1 receptor)
- COX7C (cytochrome c oxidase subunit 7C)
- DNAH3 (dynein axonemal heavy chain 3)
- KRTAP2-4 (keratin associated protein 2-4)
- EIF4G3 (eukaryotic translation initiation factor 4 gamma 3)
- MTMR7 (myotubularin related protein 7)
- P2RY13 (purinergic receptor P2Y13)
- DECR2 (2,4-dienoyl-CoA reductase 2)
- CRTC1 (CREB regulated transcription coactivator 1)
- SOS2 (SOS Ras/Rho guanine nucleotide exchange factor 2)
- COL4A1 (collagen type IV alpha 1 chain)
- XK (X-linked Kx blood group antigen, Kell and VPS13A binding protein)
- KDM4A (lysine demethylase 4A)
- TCF12 (transcription factor 12)
- HBB (hemoglobin subunit beta)
- GYG2 (glycogenin 2)
- GZMK (granzyme K)
- CCND1 (cyclin D1)
- EDA (ectodysplasin A)
- SPP1 (secreted phosphoprotein 1)
- GJD2 (gap junction protein delta 2)
- C11orf71 (chromosome 11 open reading frame 71)

Down-regulated or lower (97):
- CCHCR1 (coiled-coil alpha-helical rod protein 1)
- WNT7A (Wnt family member 7A)
- HLTF (helicase like transcription factor)
- NAV2 (neuron navigator 2)
- HPRT1 (hypoxanthine phosphoribosyltransferase 1)
- GART (phosphoribosylglycinamide formyltransferase, phosphoribosylglycinamide synthetase, phosphoribosylaminoimidazole synthetase)
- PKLR (pyruvate kinase L/R)
- ITPR2 (inositol 1,4,5-trisphosphate receptor type 2)
- ZNF586 (zinc finger protein 586)
- ANO2 (anoctamin 2)
- DSG2 (desmoglein 2)
- TRPM3 (transient receptor potential cation channel subfamily M member 3)
- GTF2E2 (general transcription factor IIE subunit 2)
- EXO5 (exonuclease 5)
- CDK9 (cyclin dependent kinase 9)
- COG7 (component of oligomeric golgi complex 7)
- ESRRA (estrogen related receptor alpha)
- SPAG7 (sperm associated antigen 7)
- COPB2 (coat protein complex I subunit beta 2)
- RPL18 (ribosomal protein L18)
- RFPL2 (ret finger protein like 2)
- CXCR5 (C-X-C motif chemokine receptor 5)
- CYB5A (cytochrome b5 type A)
- ARIH2 (ariadne RBR E3 ubiquitin protein ligase 2)
- EDA2R (ectodysplasin A2 receptor)
- PTPN6 (protein tyrosine phosphatase non-receptor type 6)
- ANXA9 (annexin A9)
- LOC100287483
- FXR1 (FMR1 autosomal homolog 1)
- CUL9 (cullin 9)
- ELF5 (E74 like ETS transcription factor 5)
- PLEKHM1 (pleckstrin homology and RUN domain containing M1)
- DMAC2L (distal membrane arm assembly component 2 like)
- SLC3A2 (solute carrier family 3 member 2)
- DIAPH1 (diaphanous related formin 1)
- ATP2B3 (ATPase plasma membrane Ca2+ transporting 3)
- REEP4 (receptor accessory protein 4)
- AP3S2 (adaptor related protein complex 3 subunit sigma 2)
- RREB1 (ras responsive element binding protein 1)
- DENND1A (DENN domain containing 1A)
- CAPZA2 (capping actin protein of muscle Z-line subunit alpha 2)
- SCP2 (sterol carrier protein 2)
- GNA12 (G protein subunit alpha 12)
- CALM1 (calmodulin 1)
- ASXL2 (ASXL transcriptional regulator 2)
- ABCD1 (ATP binding cassette subfamily D member 1)
- ZNF862 (zinc finger protein 862)
- ADGRE5 (adhesion G protein-coupled receptor E5)
- CA12 (carbonic anhydrase 12)
- DNAI2 (dynein axonemal intermediate chain 2)
- ARID5B (AT-rich interaction domain 5B)
- HRH4 (histamine receptor H4)
- AP1M2 (adaptor related protein complex 1 subunit mu 2)
- NNT (nicotinamide nucleotide transhydrogenase)
- NAXD (NAD(P)HX dehydratase)
- WSB2 (WD repeat and SOCS box containing 2)
- HEBP1 (heme binding protein 1)
- PACSIN3 (protein kinase C and casein kinase substrate in neurons 3)
- ADCK2 (aarF domain containing kinase 2)
- CLCN7 (Cl-/H+ antiporter 7)
- GNPDA1 (glucosamine-6-phosphate deaminase 1)
- CCL18 (C-C motif chemokine ligand 18)
- FBXO38 (F-box protein 38)
- DKC1 (dyskerin pseudouridine synthase 1)
- SSTR3 (somatostatin receptor 3)
- DNAH6 (dynein axonemal heavy chain 6)
- GMFB (glia maturation factor beta)
- ZMYM2 (zinc finger MYM-type containing 2)
- FOXO4 (forkhead box O4)
- MELK (maternal embryonic leucine zipper kinase)
- CRYGC (crystallin gamma C)
- PLXNA1 (plexin A1)
- HFE (homeostatic iron regulator)
- APOBEC3G (apolipoprotein B mRNA editing enzyme catalytic subunit 3G)
- HEG1 (heart development protein with EGF like domains 1)
- BATF (basic leucine zipper ATF-like transcription factor)
- IKBKE (inhibitor of nuclear factor kappa B kinase subunit epsilon)
- CCN2 (cellular communication network factor 2)
- CDK16 (cyclin dependent kinase 16)
- JMJD6 (jumonji domain containing 6, arginine demethylase and lysine hydroxylase)
- ARHGAP28 (Rho GTPase activating protein 28)
- KIF14 (kinesin family member 14)
- DPY19L2P2 (DPY19L2 pseudogene 2)
- CENPC (centromere protein C)
- SOX11 (SRY-box transcription factor 11)
- HLF (HLF transcription factor, PAR bZIP family member)
- SLC22A1 (solute carrier family 22 member 1)
- KIF5C (kinesin family member 5C)
- EML3 (EMAP like 3)
- SGCB (sarcoglycan beta)
- ATP8B4 (ATPase phospholipid transporting 8B4 (putative))
- NPEPL1 (aminopeptidase like 1)
- RFX1 (regulatory factor X1)
- CHRNA5 (cholinergic receptor nicotinic alpha 5 subunit)
- FCAR (Fc alpha receptor)
- ARHGAP25 (Rho GTPase activating protein 25)
- RGS5 (regulator of G protein signaling 5)
